Gene set: Tirabrutinib (hydrochloride)_LoVo
Species: Homo sapiens
Database: Harmonizome dataset Tahoe Therapeutics Tahoe 100M Perturbation Atlas
Description: Tirabrutinib (hydrochloride) perturbation in LoVo cell line (Tahoe Therapeutics)
Set type: drug perturbation
Association: gene-drug perturbation associations by differential expression of gene following drug perturbation
Measurement: gene expression by RNA-seq

Increased expression (100):
- EEF2 (eukaryotic translation elongation factor 2)
- PABPC1 (poly(A) binding protein cytoplasmic 1)
- MDM2 (MDM2 proto-oncogene)
- GOLGA4 (golgin A4)
- TXNRD1 (thioredoxin reductase 1)
- FAT1 (FAT atypical cadherin 1)
- FTH1 (ferritin heavy chain 1)
- HNRNPA1 (heterogeneous nuclear ribonucleoprotein A1)
- HSP90AB1 (heat shock protein 90 alpha family class B member 1)
- CALB1 (calbindin 1)
- FLNB (filamin B)
- EPS8 (EGFR pathway substrate 8, signaling adaptor)
- RPL3 (ribosomal protein L3)
- SLC7A11 (solute carrier family 7 member 11)
- RNF145 (ring finger protein 145)
- DSCAM (DS cell adhesion molecule)
- RPL21 (ribosomal protein L21)
- GARS1 (glycyl-tRNA synthetase 1)
- RPS2 (ribosomal protein S2)
- TRIM2 (tripartite motif containing 2)
- GPRC5A (G protein-coupled receptor class C group 5 member A)
- EIF1 (eukaryotic translation initiation factor 1)
- P4HA1 (prolyl 4-hydroxylase subunit alpha 1)
- RPS12 (ribosomal protein S12)
- MYH9 (myosin heavy chain 9)
- TNIP1 (TNFAIP3 interacting protein 1)
- RFX3 (regulatory factor X3)
- ITGA6 (integrin subunit alpha 6)
- GAPDH (glyceraldehyde-3-phosphate dehydrogenase)
- ITGB4 (integrin subunit beta 4)
- PTBP3 (polypyrimidine tract binding protein 3)
- PTEN (phosphatase and tensin homolog)
- MLEC (malectin)
- KIF5B (kinesin family member 5B)
- GCNT3 (glucosaminyl (N-acetyl) transferase 3, mucin type)
- POTEF (POTE ankyrin domain family member F)
- KMT2C (lysine methyltransferase 2C)
- KTN1 (kinectin 1)
- TRIM31 (tripartite motif containing 31)
- ESYT2 (extended synaptotagmin 2)
- NPM1 (nucleophosmin 1)
- AKAP9 (A-kinase anchoring protein 9)
- SLCO1B3 (solute carrier organic anion transporter family member 1B3)
- PCDHB16 (protocadherin beta 16)
- KRT18 (keratin 18)
- CDK19 (cyclin dependent kinase 19)
- RPS6 (ribosomal protein S6)
- GDF15 (growth differentiation factor 15)
- UBA6 (ubiquitin like modifier activating enzyme 6)
- AVL9 (AVL9 cell migration associated)
- UACA (uveal autoantigen with coiled-coil domains and ankyrin repeats)
- CENPF (centromere protein F)
- ERBIN (erbb2 interacting protein)
- TAF15 (TATA-box binding protein associated factor 15)
- ARHGAP26 (Rho GTPase activating protein 26)
- RBPJ (recombination signal binding protein for immunoglobulin kappa J region)
- MKI67 (marker of proliferation Ki-67)
- ANO6 (anoctamin 6)
- LRRC1 (leucine rich repeat containing 1)
- HSPA9 (heat shock protein family A (Hsp70) member 9)
- KMT2E (lysine methyltransferase 2E (inactive))
- MINDY2 (MINDY lysine 48 deubiquitinase 2)
- PHLDA1 (pleckstrin homology like domain family A member 1)
- RPS4X (ribosomal protein S4 X-linked)
- YBX1 (Y-box binding protein 1)
- MTHFD2 (methylenetetrahydrofolate dehydrogenase (NADP+ dependent) 2, methenyltetrahydrofolate cyclohydrolase)
- WWC1 (WW and C2 domain containing 1)
- RBCK1 (RANBP2-type and C3HC4-type zinc finger containing 1)
- MED13L (mediator complex subunit 13L)
- RTN4 (reticulon 4)
- COPA (coat protein complex I subunit alpha)
- SHROOM3 (shroom family member 3)
- XPC (XPC complex subunit, DNA damage recognition and repair factor)
- RPL11 (ribosomal protein L11)
- VEGFA (vascular endothelial growth factor A)
- ARHGEF12 (Rho guanine nucleotide exchange factor 12)
- PAG1 (phosphoprotein membrane anchor with glycosphingolipid microdomains 1)
- FOXO1 (forkhead box O1)
- BRD2 (bromodomain containing 2)
- PNN (pinin, desmosome associated protein)
- LRP6 (LDL receptor related protein 6)
- SRRM2 (serine/arginine repetitive matrix 2)
- UGT1A6 (UDP glucuronosyltransferase family 1 member A6)
- PKP2 (plakophilin 2)
- MGAT5 (alpha-1,6-mannosylglycoprotein 6-beta-N-acetylglucosaminyltransferase)
- UBE3A (ubiquitin protein ligase E3A)
- LOC112694756 (uncharaterized LOC112694756)
- PRRC2C (proline rich coiled-coil 2C)
- GPHN (gephyrin)
- TMTC2 (transmembrane O-mannosyltransferase targeting cadherins 2)
- ASNS (asparagine synthetase (glutamine-hydrolyzing))
- DDIT4 (DNA damage inducible transcript 4)
- PTPN12 (protein tyrosine phosphatase non-receptor type 12)
- HERC1 (HECT and RLD domain containing E3 ubiquitin protein ligase family member 1)
- EIF4B (eukaryotic translation initiation factor 4B)
- PLAC8 (placenta associated 8)
- ATP5F1B (ATP synthase F1 subunit beta)
- LUC7L3 (LUC7 like 3 pre-mRNA splicing factor)
- SETD5 (SET domain containing 5)
- ZNF292 (zinc finger protein 292)

Decreased expression (100):
- CD55 (CD55 molecule (Cromer blood group))
- TPT1 (tumor protein, translationally-controlled 1)
- HSPA5 (heat shock protein family A (Hsp70) member 5)
- LMO7 (LIM domain 7)
- HSP90B1 (heat shock protein 90 beta family member 1)
- KLF5 (KLF transcription factor 5)
- FRMD5 (FERM domain containing 5)
- GMDS (GDP-mannose 4,6-dehydratase)
- RPLP1 (ribosomal protein lateral stalk subunit P1)
- HNRNPA2B1 (heterogeneous nuclear ribonucleoprotein A2/B1)
- PDE4D (phosphodiesterase 4D)
- LGR5 (leucine rich repeat containing G protein-coupled receptor 5)
- ANXA2 (annexin A2)
- MYO1E (myosin IE)
- SERINC5 (serine incorporator 5)
- RPS24 (ribosomal protein S24)
- INTS6 (integrator complex subunit 6)
- LAMB3 (laminin subunit beta 3)
- ZC3HAV1 (zinc finger CCCH-type containing, antiviral 1)
- CEACAM5 (CEA cell adhesion molecule 5)
- PARP14 (poly(ADP-ribose) polymerase family member 14)
- IL1RAPL1 (interleukin 1 receptor accessory protein like 1)
- STAT1 (signal transducer and activator of transcription 1)
- ZSWIM6 (zinc finger SWIM-type containing 6)
- RPS6KA5 (ribosomal protein S6 kinase A5)
- F3 (coagulation factor III, tissue factor)
- HSP90AA1 (heat shock protein 90 alpha family class A member 1)
- RPL38 (ribosomal protein L38)
- ITGA2 (integrin subunit alpha 2)
- CATSPERB (catsper channel auxiliary subunit beta)
- SP100 (SP100 nuclear body protein)
- DDX5 (DEAD-box helicase 5)
- AGR2 (anterior gradient 2, protein disulphide isomerase family member)
- SLCO1B3-SLCO1B7 (SLCO1B3-SLCO1B7 readthrough)
- CTBP2 (C-terminal binding protein 2)
- NPSR1 (neuropeptide S receptor 1)
- RPL34 (ribosomal protein L34)
- RPL35A (ribosomal protein L35a)
- RABGEF1 (RAB guanine nucleotide exchange factor 1)
- XAF1 (XIAP associated factor 1)
- SERPINB5 (serpin family B member 5)
- FUS (FUS DNA/RNA binding protein)
- FBXO11 (F-box protein 11)
- ACTN4 (actinin alpha 4)
- PTPRB (protein tyrosine phosphatase receptor type B)
- CLIC5 (CLIC family member 5)
- RRBP1 (ribosome binding protein 1)
- MYO5B (myosin VB)
- PIK3AP1 (phosphoinositide-3-kinase adaptor protein 1)
- DSPP (dentin sialophosphoprotein)
- SLC12A2 (solute carrier family 12 member 2)
- AOPEP (aminopeptidase O (putative))
- IFI6 (interferon alpha inducible protein 6)
- BRIP1 (BRCA1 interacting DNA helicase 1)
- CUX1 (cut like homeobox 1)
- EGFR (epidermal growth factor receptor)
- CANX (calnexin)
- DCBLD2 (discoidin, CUB and LCCL domain containing 2)
- ALCAM (activated leukocyte cell adhesion molecule)
- PTPRR (protein tyrosine phosphatase receptor type R)
- DENND1A (DENN domain containing 1A)
- PSD3 (pleckstrin and Sec7 domain containing 3)
- TAS2R14 (taste 2 receptor member 14)
- VCL (vinculin)
- ST13 (ST13 Hsp70 interacting protein)
- RPL4 (ribosomal protein L4)
- RIGI (RNA sensor RIG-I)
- THSD4 (thrombospondin type 1 domain containing 4)
- PITPNC1 (phosphatidylinositol transfer protein cytoplasmic 1)
- SLC5A3 (solute carrier family 5 member 3)
- IGF1R (insulin like growth factor 1 receptor)
- RPL37A (ribosomal protein L37a)
- DSG2 (desmoglein 2)
- NABP1 (nucleic acid binding protein 1)
- PPP3CA (protein phosphatase 3 catalytic subunit alpha)
- MCU (mitochondrial calcium uniporter)
- RPS21 (ribosomal protein S21)
- RIMKLB (ribosomal modification protein rimK like family member B)
- SLC38A2 (solute carrier family 38 member 2)
- DNAJA1 (DnaJ heat shock protein family (Hsp40) member A1)
- MTAP (methylthioadenosine phosphorylase)
- RPS8 (ribosomal protein S8)
- TRMT11 (tRNA methyltransferase 11)
- GALNT5 (polypeptide N-acetylgalactosaminyltransferase 5)
- NPR2 (natriuretic peptide receptor 2)
- TMSB10 (thymosin beta 10)
- VTI1A (vesicle transport through interaction with t-SNAREs 1A)
- RPS27A (ribosomal protein S27a)
- HDLBP (high density lipoprotein binding protein)
- UBAP2 (ubiquitin associated protein 2)
- NT5C2 (5'-nucleotidase, cytosolic II)
- CEACAM6 (CEA cell adhesion molecule 6)
- FHIT (fragile histidine triad diadenosine triphosphatase)
- MSI2 (musashi RNA binding protein 2)
- SKP1 (S-phase kinase associated protein 1)
- ACTG1 (actin gamma 1)
- LARP1B (La ribonucleoprotein 1B)
- FOXO3 (forkhead box O3)
- LAMA4 (laminin subunit alpha 4)
- SPINK13 (serine peptidase inhibitor Kazal type 13)
